BRD-K68174511_torin-2_A375_24_h_3.33_um
Homo sapiens, Harmonizome dataset LINCS L1000 CMAP Signatures of Differentially Expressed Genes for Small Molecules

Set type: small molecule perturbation
Association: gene-small molecule associations by differential expression of gene following small molecule perturbation
Measurement: gene expression by L1000 assay

Increased expression (148):
WIPI1, TFPI2, SRSF7, CCNL2, CLC, RSRP1, PPP1R15A, CSNK2A2, TRPS1, BACE2, MSLN, NPAS2, VNN1, LOC100272216, ATF4, SYBU, UBR2, LINC00342, TOM1L1, SAT1, VAMP1, NOP53, ARHGEF2, RIOK3, DNAJB2,
RBKS, VWA8, CXCL8, GSE1, SH3YL1, HLA-DPA1, ALG13, ATF3, USP34, SHFL, CTSA, NR2C1, HOOK2, PILRB, TMEM63A, CDK5RAP3, NSUN5, 1060P11.3, TRMT1, SNHG32, ZNF277, RABGGTB, MZF1, TRAPPC6A, GCC2,
ASS1, THBS3, KYNU, TAF1D, AGAP1, TSC22D3, CAPN3, CD55, PARP6, SULF1, IRS2, LOC399491, MFAP5, AKAP8, LPIN1, COMP, PIGB, SULT1A1, PCBP2, ITPR3, N4BP2L2, HBP1, CAPRIN2, FN1, CCN3,
IGBP1, NMRK1, FAS, CCNB1IP1, PTPN2, OGT, DDIT3, KLF5, EIF3D, UTP14A, HNRNPD, LONP2, WDR19, CHI3L1, CBLB, GSDMB, TENT5A, NPC1, ERP29, GOLGA8A, LETMD1, NEAT1, EIF4B, KLF6, C1RL,
HNRNPDL, KHDC4, PKD1P1, MLPH, TRA2A, TRIB3, BIK, VPS13C, LGR5, SPATA20, VPS8, KIAA0753, CADM1, HLA-DRA, CARS1, ABCC3, SLC35E2B, MAFF, DDX17, ISG20, ADPRM, PLEKHM1, NBPF10, RSRC2, AHNAK2,
IFRD1, PRUNE2, H2AC6, GFUS, PCK2, EFHC1, PDGFRL, CDK12, CTH, RUFY2, ZNF451, CROCCP2, PDE4DIP, ANGPT1, SQSTM1, PGGHG, SPG11, OFD1, GOLGA8B, MXI1, SOD2, STX1A, TOB1

Decreased expression (132):
- RFC3 (replication factor C subunit 3)
- TOP2A (DNA topoisomerase II alpha)
- STMN1 (stathmin 1)
- RRM2 (ribonucleotide reductase regulatory subunit M2)
- AKR1C3 (aldo-keto reductase family 1 member C3)
- PCLAF (PCNA clamp associated factor)
- ASF1B (anti-silencing function 1B histone chaperone)
- UBE2C (ubiquitin conjugating enzyme E2 C)
- BIRC5 (baculoviral IAP repeat containing 5)
- KIF20A (kinesin family member 20A)
- EMP2 (epithelial membrane protein 2)
- PBX1 (PBX homeobox 1)
- RACGAP1 (Rac GTPase activating protein 1)
- ARHGDIB (Rho GDP dissociation inhibitor beta)
- KIF4A (kinesin family member 4A)
- MALL (mal, T cell differentiation protein like)
- GTSE1 (G2 and S-phase expressed 1)
- ASF1A (anti-silencing function 1A histone chaperone)
- CDK1 (cyclin dependent kinase 1)
- ALDOC (aldolase, fructose-bisphosphate C)
- LMNB2 (lamin B2)
- AXL (AXL receptor tyrosine kinase)
- LMNB1 (lamin B1)
- FOXM1 (forkhead box M1)
- PGK1 (phosphoglycerate kinase 1)
- MT1X (metallothionein 1X)
- LPL (lipoprotein lipase)
- PLK1 (polo like kinase 1)
- EFEMP1 (EGF-like fibulin extracellular matrix protein 1)
- ATP6V1D (ATPase H+ transporting V1 subunit D)
- GINS1 (GINS complex subunit 1)
- DLGAP5 (DLG associated protein 5)
- PFN2 (profilin 2)
- CENPA (centromere protein A)
- FSTL1 (follistatin like 1)
- ECT2 (epithelial cell transforming 2)
- KIF18B (kinesin family member 18B)
- NDUFC1 (NADH:ubiquinone oxidoreductase subunit C1)
- SFN (stratifin)
- SNRPG (small nuclear ribonucleoprotein polypeptide G)
- TFDP1 (transcription factor Dp-1)
- SHCBP1 (SHC binding and spindle associated 1)
- CDC6 (cell division cycle 6)
- PLOD2 (procollagen-lysine,2-oxoglutarate 5-dioxygenase 2)
- BUB1 (BUB1 mitotic checkpoint serine/threonine kinase)
- MCM10 (minichromosome maintenance 10 replication initiation factor)
- UBE2S (ubiquitin conjugating enzyme E2 S)
- CDCA8 (cell division cycle associated 8)
- NEIL3 (nei like DNA glycosylase 3)
- HMGB2 (high mobility group box 2)
- TCF4 (transcription factor 4)
- NETO2 (neuropilin and tolloid like 2)
- EIF4E (eukaryotic translation initiation factor 4E)
- MYCBP (MYC binding protein)
- NCAPH (non-SMC condensin I complex subunit H)
- CDKN3 (cyclin dependent kinase inhibitor 3)
- SEPHS1 (selenophosphate synthetase 1)
- GJA1 (gap junction protein alpha 1)
- SAP30 (Sin3A associated protein 30)
- AURKA (aurora kinase A)
- CKS2 (CDC28 protein kinase regulatory subunit 2)
- MELK (maternal embryonic leucine zipper kinase)
- ATAD2 (ATPase family AAA domain containing 2)
- H4C3 (H4 clustered histone 3)
- CCN1 (cellular communication network factor 1)
- TMEM176B (transmembrane protein 176B)
- AKAP7 (A-kinase anchoring protein 7)
- TUBB6 (tubulin beta 6 class V)
- CA2 (carbonic anhydrase 2)
- KIF14 (kinesin family member 14)
- SPC25 (SPC25 component of NDC80 kinetochore complex)
- ECI2 (enoyl-CoA delta isomerase 2)
- PBK (PDZ binding kinase)
- NREP (neuronal regeneration related protein)
- CSTA (cystatin A)
- RBP1 (retinol binding protein 1)
- NEK2 (NIMA related kinase 2)
- MLLT11 (MLLT11 transcription factor 7 cofactor)
- TMPO (thymopoietin)
- CCNB1 (cyclin B1)
- STOM (stomatin)
- ID3 (inhibitor of DNA binding 3)
- CCNA2 (cyclin A2)
- CCNE2 (cyclin E2)
- THBS1 (thrombospondin 1)
- GINS2 (GINS complex subunit 2)
- TMSB15A (thymosin beta 15A)
- H2AZ2 (H2A.Z variant histone 2)
- MAD2L1 (mitotic arrest deficient 2 like 1)
- CCNF (cyclin F)
- PTGDS (prostaglandin D2 synthase)
- RIN2 (Ras and Rab interactor 2)
- LMO2 (LIM domain only 2)
- MT1F (metallothionein 1F)
- KCTD12 (potassium channel tetramerization domain containing 12)
- ACAT2 (acetyl-CoA acetyltransferase 2)
- PTTG1 (PTTG1 regulator of sister chromatid separation, securin)
- WNT5A (Wnt family member 5A)
- GSTA1 (glutathione S-transferase alpha 1)
- ASPM (assembly factor for spindle microtubules)
- TMEM176A (transmembrane protein 176A)
- OIP5 (Opa interacting protein 5)
- HSPA14 (heat shock protein family A (Hsp70) member 14)
- CDC25A (cell division cycle 25A)
- LAPTM5 (lysosomal protein transmembrane 5)
- KRT5 (keratin 5)
- CCND2 (cyclin D2)
- MYBL2 (MYB proto-oncogene like 2)
- CDCA3 (cell division cycle associated 3)
- COL4A1 (collagen type IV alpha 1 chain)
- CDC20 (cell division cycle 20)
- DEFB1 (defensin beta 1)
- NES (nestin)
- PLAC8 (placenta associated 8)
- ANP32E (acidic nuclear phosphoprotein 32 family member E)
- PODXL (podocalyxin like)
- COL4A2 (collagen type IV alpha 2 chain)
- F3 (coagulation factor III, tissue factor)
- CDC42 (cell division cycle 42)
- TACSTD2 (tumor associated calcium signal transducer 2)
- H2AX (H2A.X variant histone)
- SKP2 (S-phase kinase associated protein 2)
- NCAPG (non-SMC condensin I complex subunit G)
- FABP5 (fatty acid binding protein 5)
- IGFBP2 (insulin like growth factor binding protein 2)
- MKI67 (marker of proliferation Ki-67)
- TBC1D9 (TBC1 domain family member 9)
- FEN1 (flap structure-specific endonuclease 1)
- NUSAP1 (nucleolar and spindle associated protein 1)
- TPX2 (TPX2 microtubule nucleation factor)
- NUDT1 (nudix hydrolase 1)
- SPARC (secreted protein acidic and cysteine rich)
